Organism: Homo sapiens
Source: Harmonizome dataset Carcinogenome Chemical Perturbation Carcinogenicity Signatures
Set type: small molecule perturbation
Association: gene-small molecule perturbation associations by differential expression of gene following small molecule perturbation
Measurement: gene expression by L1000 assay

Increased expression (28):
- INPP4B (inositol polyphosphate-4-phosphatase type II B)
- AGL (amylo-alpha-1,6-glucosidase and 4-alpha-glucanotransferase)
- NOL3 (nucleolar protein 3)
- MSRA (methionine sulfoxide reductase A)
- PPARG (peroxisome proliferator activated receptor gamma)
- CEBPZ (CCAAT enhancer binding protein zeta)
- KCNK1 (potassium two pore domain channel subfamily K member 1)
- PEX11A (peroxisomal biogenesis factor 11 alpha)
- NOTCH1 (notch receptor 1)
- RPP38 (ribonuclease P/MRP subunit p38)
- CHN1 (chimerin 1)
- ATP11B (ATPase phospholipid transporting 11B (putative))
- SMARCD2 (SWI/SNF related BAF chromatin remodeling complex subunit D2)
- CXCL2 (C-X-C motif chemokine ligand 2)
- CLPX (caseinolytic mitochondrial matrix peptidase chaperone subunit X)
- MCM3 (minichromosome maintenance complex component 3)
- NOSIP (nitric oxide synthase interacting protein)
- EPHA3 (EPH receptor A3)
- ABHD6 (abhydrolase domain containing 6, acylglycerol lipase)
- P4HTM (prolyl 4-hydroxylase, transmembrane)
- TLR4 (toll like receptor 4)
- PIH1D1 (PIH1 domain containing 1)
- PRCP (prolylcarboxypeptidase)
- BLMH (bleomycin hydrolase)
- KIF20A (kinesin family member 20A)
- TIAM1 (TIAM Rac1 associated GEF 1)
- CBR3 (carbonyl reductase 3)
- ABCC5 (ATP binding cassette subfamily C member 5)

Decreased expression (31):
CCNB2, ADI1, TLCD3A, YME1L1, KDM3A, TRIB3, CDKN1B, NT5DC2, SLC25A13, CNDP2, CRELD2, PLEKHJ1, DHRS7, TM9SF3, ZNF586, SLC7A5, PCCB, WASHC4, ARID5B, CTSD, NRIP1, FASTKD5, CDC20, HMG20B, MMP23B,
AMH, SCAND1, MAPK13, ZMIZ1, ABI1, GRB7

Gene set: CRCGN012_HEPG2_24H:I14
sodium 4-((e)-{5-methoxy-4-[(e)-(4-methoxyphenyl)diazenyl]-2-methylphenyl}diazenyl)benzenesulfonate 10.16 um perturbation at 24 h in HEPG2 (Carcinogenome)
